Gene list: CPC016 HT29 6H-wortmannin-10.0
Species: Homo sapiens
Database: Enrichr library LINCS L1000 Chem Pert
Set type: genes differentially expressed after treatment with a drug or compound
Resource: https://clue.io/

Up-regulated or higher (39):
- AKR1C2 (aldo-keto reductase family 1 member C2)
- APIP (APAF1 interacting protein)
- ARHGAP33 (Rho GTPase activating protein 33)
- AZI2 (5-azacytidine induced 2)
- BIRC2 (baculoviral IAP repeat containing 2)
- C5 (complement C5)
- CALY (calcyon neuron specific vesicular protein)
- CAPN1 (calpain 1)
- CAPN10 (calpain 10)
- CAPN9 (calpain 9)
- CCNA2 (cyclin A2)
- CD4 (CD4 molecule)
- CLEC4A (C-type lectin domain family 4 member A)
- CLEC7A (C-type lectin domain containing 7A)
- CRYZ (crystallin zeta)
- DECR2 (2,4-dienoyl-CoA reductase 2)
- DHRS12 (dehydrogenase/reductase 12)
- DNAH6 (dynein axonemal heavy chain 6)
- DNMT3L (DNA methyltransferase 3 like)
- DUSP22 (dual specificity phosphatase 22)
- EBP (EBP cholestenol delta-isomerase)
- EI24 (EI24 autophagy associated transmembrane protein)
- FUBP1 (far upstream element binding protein 1)
- GTF2H3 (general transcription factor IIH subunit 3)
- HBB (hemoglobin subunit beta)
- HIGD1B (HIG1 hypoxia inducible domain family member 1B)
- HNRNPR (heterogeneous nuclear ribonucleoprotein R)
- ITGB3 (integrin subunit beta 3)
- MRPL12 (mitochondrial ribosomal protein L12)
- NCAPD2 (non-SMC condensin I complex subunit D2)
- NR2F6 (nuclear receptor subfamily 2 group F member 6)
- PMPCA (peptidase, mitochondrial processing subunit alpha)
- PNLIPRP2 (pancreatic lipase related protein 2 (gene/pseudogene))
- PROS1 (protein S)
- SPAG7 (sperm associated antigen 7)
- ST3GAL6 (ST3 beta-galactoside alpha-2,3-sialyltransferase 6)
- SUGCT (succinyl-CoA:glutarate-CoA transferase)
- TAX1BP1 (Tax1 binding protein 1)
- VWA7 (von Willebrand factor A domain containing 7)

Down-regulated or lower (30):
TNIP1 ALDOA ITGB4 CDK1 SH3BP5 PUS7L TCERG1 LINC01565 ARID4B C2 EID1 HUNK DPP6 ADRB1 COBLL1 CTTN GART CALU DICER1 EED ATP2B3 HUS1 COG7 CDC40 CTNNA1
AQP1 GOSR1 EDA2R FPGS IL16
